# LJP009 HCC515 24H-PD-0325901-0.37

Organism: Homo sapiens
Source: Enrichr library LINCS L1000 Chem Pert
Set type: genes differentially expressed after treatment with a drug or compound
Resource: https://clue.io/

Up-regulated or higher (67):
- MAGEA6 (MAGE family member A6)
- BST2 (bone marrow stromal cell antigen 2)
- FHL1 (four and a half LIM domains 1)
- ADIRF (adipogenesis regulatory factor)
- SEL1L3 (SEL1L family member 3)
- ABCC4 (ATP binding cassette subfamily C member 4 (PEL blood group))
- KRT17 (keratin 17)
- TNNC1 (troponin C1, slow skeletal and cardiac type)
- CXCL5 (C-X-C motif chemokine ligand 5)
- CHST15 (carbohydrate sulfotransferase 15)
- TIMM17B (translocase of inner mitochondrial membrane 17B)
- AKR1C3 (aldo-keto reductase family 1 member C3)
- FGG (fibrinogen gamma chain)
- CES1 (carboxylesterase 1)
- ALDH3A1 (aldehyde dehydrogenase 3 family member A1)
- AKR1C1 (aldo-keto reductase family 1 member C1)
- BAMBI (BMP and activin membrane bound inhibitor)
- DEFB1 (defensin beta 1)
- MVP (major vault protein)
- SERPINA1 (serpin family A member 1)
- RRAD (RRAD, Ras related glycolysis inhibitor and calcium channel regulator)
- FXYD2 (FXYD domain containing ion transport regulator 2)
- AKR1C2 (aldo-keto reductase family 1 member C2)
- MSRB2 (methionine sulfoxide reductase B2)
- SFTPD (surfactant protein D)
- FMO3 (flavin containing dimethylaniline monoxygenase 3)
- ALCAM (activated leukocyte cell adhesion molecule)
- S100A9 (S100 calcium binding protein A9)
- ID1 (inhibitor of DNA binding 1)
- CAPN1 (calpain 1)
- BICC1 (BicC family RNA binding protein 1)
- SLC1A1 (solute carrier family 1 member 1)
- SLC3A1 (solute carrier family 3 member 1)
- ABCB1 (ATP binding cassette subfamily B member 1)
- NEBL (nebulette)
- TNFSF10 (TNF superfamily member 10)
- KRT19 (keratin 19)
- GSTM3 (glutathione S-transferase mu 3)
- APOL1 (apolipoprotein L1)
- SLC16A4 (solute carrier family 16 member 4)
- PLCB4 (phospholipase C beta 4)
- BAD (BCL2 associated agonist of cell death)
- TPD52L1 (TPD52 like 1)
- PDZK1IP1 (PDZK1 interacting protein 1)
- FLRT3 (fibronectin leucine rich transmembrane protein 3)
- HSPB1 (heat shock protein family B (small) member 1)
- ME1 (malic enzyme 1)
- SPON2 (spondin 2)
- FGB (fibrinogen beta chain)
- VAV3 (vav guanine nucleotide exchange factor 3)
- PERP (p53 apoptosis effector related to PMP22)
- HMOX1 (heme oxygenase 1)
- SLPI (secretory leukocyte peptidase inhibitor)
- CYP1B1 (cytochrome P450 family 1 subfamily B member 1)
- BIRC3 (baculoviral IAP repeat containing 3)
- ALDH1A1 (aldehyde dehydrogenase 1 family member A1)
- GC (GC vitamin D binding protein)
- TCN1 (transcobalamin 1)
- S100A14 (S100 calcium binding protein A14)
- MSMB (microseminoprotein beta)
- PDZD2 (PDZ domain containing 2)
- MAGEA3 (MAGE family member A3)
- MSLN (mesothelin)
- DUSP1 (dual specificity phosphatase 1)
- CCPG1 (cell cycle progression 1)
- PSAP (prosaposin)
- MUC1 (mucin 1, cell surface associated)

Down-regulated or lower (42):
- CACYBP (calcyclin binding protein)
- CCNB1 (cyclin B1)
- CDC42 (cell division cycle 42)
- CDC50B (cell division cycle 50 P4-ATPase accessory subunit B)
- CDK4 (cyclin dependent kinase 4)
- CHIC2 (cysteine rich hydrophobic domain 2)
- CRABP1 (cellular retinoic acid binding protein 1)
- CXCL14 (C-X-C motif chemokine ligand 14)
- DKK1 (dickkopf Wnt signaling pathway inhibitor 1)
- DUSP4 (dual specificity phosphatase 4)
- DUSP6 (dual specificity phosphatase 6)
- EFHD2 (EF-hand domain family member D2)
- EIF5A (eukaryotic translation initiation factor 5A)
- ESR1 (estrogen receptor 1)
- ETV5 (ETS variant transcription factor 5)
- FOSL1 (FOS like 1, AP-1 transcription factor subunit)
- FST (follistatin)
- GPM6B (glycoprotein M6B)
- HES1 (hes family bHLH transcription factor 1)
- HSPD1 (heat shock protein family D (Hsp60) member 1)
- IER3 (immediate early response 3)
- IGL (immunoglobulin lambda locus)
- IL13RA2 (interleukin 13 receptor subunit alpha 2)
- LMO3 (LIM domain only 3)
- MSX1 (msh homeobox 1)
- NCAM1 (neural cell adhesion molecule 1)
- NFIB (nuclear factor I B)
- PCP4 (Purkinje cell protein 4)
- PDLIM1 (PDZ and LIM domain 1)
- PHLDA1 (pleckstrin homology like domain family A member 1)
- PHLDA2 (pleckstrin homology like domain family A member 2)
- PTX3 (pentraxin 3)
- RAD21 (RAD21 cohesin complex component)
- RGS5 (regulator of G protein signaling 5)
- SFRP1 (secreted frizzled related protein 1)
- SKAP2 (src kinase associated phosphoprotein 2)
- SLC5A3 (solute carrier family 5 member 3)
- SPARC (secreted protein acidic and cysteine rich)
- SPRY2 (sprouty RTK signaling antagonist 2)
- TFRC (transferrin receptor)
- UPP1 (uridine phosphorylase 1)
- ZNF423 (zinc finger protein 423)
